CPC014 PC3 6H-BRD-K39944607-10.0
Homo sapiens, Enrichr library LINCS L1000 Chem Pert

Set type: genes differentially expressed after treatment with a drug or compound
Resource: https://clue.io/

Up-regulated or higher (40):
IQCH IMPDH1 HBS1L PROM1 MAPKBP1 BIRC5 COL4A3 HSPG2 CAD LUM PPP1CA YRDC XK RREB1 BAG3 ACKR4 PPID GJB3 WASHC4 KIAA0319L HTR5A ZNF451 PDE4DIP GALR2 NOX1
CYP51A1 ATXN2L PTMA TJAP1 RETSAT PRPH NR4A2 LSM14A ACOX3 KLHL22 ZWILCH BICD2 KCNQ2 ECPAS AVEN

Down-regulated or lower (53):
C2, CLDN7, PHKB, MTERF3, MMP1, PRR7, SUB1, CD81, ZNF586, ARPC2, CTRB2, DPM2, BNC2, APOB, ARHGAP25, CCNF, CSTF2T, DNAAF2, GOLGA2, ZBTB3, AQP1, IPO13, FUT3, MELK, CLCN7,
CD247, ATP6V0E1, HSPH1, ERAP1, BAIAP2, CTTN, NMT1, CHIC2, ESR1, DIP2C, CARMIL1, FKBP4, HADHB, TBXA2R, FCAR, SEC61A2, ABCE1, APEH, HLTF, APBB2, CENPM, MAPKAPK2, ARL6IP1, DDX3X, HINT1,
DHTKD1, ATRX, AURKA
